Organism: Homo sapiens
Source: Harmonizome dataset LINCS L1000 CMAP CRISPR Knockout Consensus Signatures
Set type: gene perturbation
Association: gene-gene associations by differential expression of gene A following perturbation of gene B
Measurement: gene expression by L1000 assay

Increased expression (250):
SFN, HSPA1A, PTGS2, PTGIS, S100A8, TACSTD2, ELANE, EFEMP1, PRDX2, ACKR3, CITED2, S100A9, S100P, DUSP1, HPGD, GCH1, UGCG, CTSG, FEZ1, SERPINB5, MAP7, CAB39, MPO, OLFM4, DACH1,
CLC, HACD1, SLC27A2, RND3, TLE4, RHOBTB3, CST7, ZNF423, CFD, CKS2, TRIM29, RPA3, SCD5, STXBP2, CALB1, RFC5, SULF1, CXCL12, RNASE2, TMEM47, COX7B, DACT1, NCOA3, SNRPG, SCAND1,
ANXA3, PLTP, ARL6IP5, HBB, PHACTR2, TSPAN5, TPBG, CDC20, CRABP1, MS4A3, PLN, DCN, NEAT1, RHOB, GUCY2C, LOX, DKK1, HNRNPL, FLI1, CD58, LSM3, C3orf52, CD200, BLTP2, WFDC1,
RCAN1, EFHD1, PRTN3, BMP6, SLIRP, LTBP1, FOSB, S100A2, FZD2, THOC7, SURF1, MFAP5, NTRK2, NPR3, TARP, SLPI, TSPAN1, IL6, RECK, HBD, RNASE3, PHLDA1, TLK2, KCNJ15, NFKBIB,
GTF2H5, ASS1, CNN1, MYBL1, GDPD5, FBLN5, B3GNT2, PCLAF, FBN1, TIMM9, NAB1, SORBS2, PSMD6, CDA, STX8, NREP, LYPD3, NDUFB3, MAB21L2, ERP44, MYH11, CDC45, METRN, TCF21, FOS,
SFRP1, FIS1, MFHAS1, LXN, MYH10, IDH2, AZU1, CDK1, FZD10, SLC5A6, DYNLT1, RAB11FIP1, CDC42EP3, PCP4, SOCS2, ERLIN2, CCNG1, FOXD1, HIPK3, DPEP1, MSRB2, WSB1, VAMP8, ANXA6, ATP5MJ,
RRS1, SCARB2, THBS2, SPRR1B, PTBP3, CPNE1, TBXA2R, IFI6, BMP7, CYBA, HDDC2, LPAR1, MS4A6A, NDUFA3, SELENOT, FBLN1, HSD17B6, CLDN8, TLCD3A, MEIS1, ANK3, PTGER3, EIF5A, PLXNB1, MOB4,
HOXA10, BMP4, CYFIP2, INHBA, SAMHD1, NEBL, IKBKE, DSG3, CDCA4, SPINK5, HOXA11, FGFBP1, SPOCK1, SLC15A2, IFT25, P2RX5, INSIG1, LAMA2, LMCD1, RIPOR2, CEACAM6, ATAD2B, TCIM, ENY2, FKBP5,
BDH2, WFDC2, ELF5, EIF2S3, LAMC2, SLIT2, EGR1, LAMP5, MCTP2, ARID4A, CYB5R2, PDP1, ITFG1, DEFA4, KLF4, MGP, AMOTL2, ADCY9, SLCO4A1, SUCLG2, RAB23, GREM1, IARS2, RPL26L1, GPRC5A,
CPD, BAG2, MRPL12, F2RL1, ENDOG, GINS1, ANAPC13, MBL2, SPRY2, ITGA8, CASP2, BBX, CEBPD, OSR2, TSPAN6, XPO7, TLR4, RAD23B, TRIM16, PROM1, CCNA2, MYB, ZNF652, NDUFS7, UBA3

Decreased expression (249):
TGFBI, A2M, SOX9, SPINK1, COQ8A, GRB7, YBX3, SELENOP, FGG, BHLHE41, CAST, ABCC3, CDH1, CADM1, CD1E, SERPINA1, NDRG1, ALOX5, DDX42, SULT1C2, IGFBP1, AKR1B10, DNAJC12, LYZ, CNPY3,
RGS5, GBP2, SERPINF1, PRKCA, DEPP1, WASHC4, RNPS1, PDGFA, ID3, PLVAP, NELL1, CPE, SPARCL1, CA2, FGB, TFPI2, CD74, MMP9, CXCL10, TXLNA, SOAT1, LRRC15, TM9SF3, SIRT3, LGALS2,
CD1B, AKR1B1, LTB, TNS3, PTK2, MCAM, ETV5, SPRY1, PLEKHA5, DNAJA3, ITGA3, PEG10, CCT3, TM4SF1, C3, FKBP11, QPCT, KYNU, MAOB, SPOCK2, ITGAV, SPRY4, TSPAN12, SRPX, PABPC3,
JCHAIN, GAS2, ATF4, TUBB2B, PCSK1, SMCO4, CASP8, SH2B3, RAB13, HLA-B, APOBEC3G, POPDC3, KRT14, RBM47, COL5A2, CD320, FABP7, CDC42EP4, SH3TC1, PLXND1, DNAJB6, PAEP, ARG2, TNFRSF21, DDX10,
GJA1, FASTKD5, KMO, ANGPT2, EIF3D, RTP4, DOCK4, COL6A3, NVL, SPR, CYB561, CTNND1, RUNX3, PSPH, SLC39A14, EEF1D, TASP1, MYBPC1, UFM1, EIF1AY, PTP4A3, PACSIN2, REG1A, PAPSS1, MNS1,
HLA-DPA1, EIF5B, LAMB1, LPAR6, JPT1, PMEPA1, AGR2, POLG2, NUPR1, RTN1, NCOR2, IFRD1, GREB1, CHERP, RADX, RPS4Y1, MLPH, FXYD2, PNOC, RNF128, NUP85, SSR2, PRP4K, SDC4, HSP90B1,
RCBTB2, NPTX2, SRSF11, RXYLT1, LUC7L3, COL4A1, FCGBP, TSC22D1, LHFPL6, TARBP1, CHGB, VNN1, CRISPLD2, HK1, NOTCH3, YY1AP1, AIRIM, PSCA, GALNT6, STK17A, TOR3A, GLYR1, CD40, PAPSS2, TPD52,
POLR3G, FN1, GSAP, GRWD1, HAMP, EIF3B, CBLIF, MKNK1, RSL1D1, BIRC3, UBR7, LHFPL2, NBL1, CCDC86, HMOX1, SLC27A3, HPCAL1, MET, RGCC, PCDH9, C1orf115, CTH, NEU1, ORM1, TCF7,
JOSD1, PHGDH, GBA1LP, GBP1, NUMA1, HOMER2, CXCL9, CEBPB, TRIM9, LMNA, LAT2, DYNC1LI2, SNHG32, HEY1, FLOT1, RABGGTB, LGALS3, CSGALNACT1, BHMT2, ASPH, CALML5, CLPX, CXADR, TM4SF4, SLC7A5,
RSAD1, INHBE, ORC1, HNMT, IRF1, RAD17, VEGFA, E2F2, CP, SNHG3, SV2B, JUNB, HDGF, DNAJC2, AMBP, VWF, BATF3, PRKD1, RAPGEF4, LIPF, PLXNC1, CCND2, MARCKSL1, REPIN1

Set: CTSB
cathepsin B. The protein encoded by this gene is a lysosomal cysteine proteinase composed of a dimer of disulfide-linked heavy and light chains, both produced from a single protein precursor. It is also known as amyloid precursor protein secretase and is involved in the proteolytic processing of amyloid precursor protein (APP). Incomplete proteolytic processing of APP has been suggested to be a causative factor in Alzheimer disease, the most common cause of dementia. Overexpression of the encoded protein, which is a member of the peptidase C1 family, has been associated with esophageal adenocarcinoma and other tumors. At least five transcript variants encoding the same protein have been found for this gene. [provided by RefSeq, Jul 2008] (NCBI Entrez Gene Database, 1508)
Link: https://ncbi.nlm.nih.gov/gene/1508
